Organism: Homo sapiens
Source: Enrichr library Table Mining of CRISPR Studies
Set type: hits from tables of published CRISPR screens

Genes (17):
CD151, COL17A1, COL7A1, DSP, DST, FERMT1, ITGA3, ITGA6, ITGB4, JUP, KLHL24, KRT14, KRT5, LAMC2, PKP1, PLEC, TGM5

Set: Eb causes major types molecular, PMC6536064 (Table1)
Study: PMC6536064
